Organism: Homo sapiens
Source: Harmonizome dataset LINCS L1000 CMAP Signatures of Differentially Expressed Genes for Small Molecules
Set type: small molecule perturbation
Association: gene-small molecule associations by differential expression of gene following small molecule perturbation
Measurement: gene expression by L1000 assay

Increased expression (73):
1060P11.3, ANPEP, APOE, ARMCX3, ATF3, ATP2C1, BPI, C3, CADM1, CEACAM8, CHI3L1, CHIC2, CPE, CPM, CX3CL1, CXCL2, CXCL8, CYB5A, DEFA4, DNAJA1, DNAJB1, DOCK4, EPAS1, FASTKD5, GABPB1,
GAL, GCLC, GRB7, GUCY1A1, GULP1, H2BC8, HMGCS1, HMOX1, HSP90AB1, HSPA1A, HSPA6, HSPA8, HSPD1, HSPH1, IL17RB, IL1R1, KLK5, MAN1A1, MAP7, ME1, MMP9, NOTCH1, NPC1, P4HA2, PELI1,
PERP, PMAIP1, PMM2, PTN, RAPGEF5, RGCC, RGS1, RGS16, RGS2, RNASE1, SAT1, SC5D, SCGB1D2, SELENOP, SFTPA2, SFTPB, SFTPC, SOD2, TACSTD2, TRIM2, UBB, VCAM1, VTCN1

Decreased expression (71):
GOLGA8A CYP3A5 CEACAM5 KLF2 GCHFR TRAM2 SMAD3 HOXC6 DDB2 BEX1 EMP3 PSPH CD36 HEG1 SMARCD2 PATZ1 PIP4K2B PEBP1 S100A7 PRR7 KCNMA1 GALC TIMP4 NREP TOB1
ABHD14A SERPINE1 FHL1 HPGD IL7R TFF1 JADE2 PLS1 NPTX2 IGHM TCN1 TRIM14 GATM KCNE4 GPM6A IFITM2 CDKN1B PARP4 ZMYND8 MPHOSPH9 FABP4 IFITM3 PLAC8 KCNJ16 HLTF
SERPINB1 ACACB IFITM1 HES1 B3GNT1 RFC2 PLK1 RHOBTB3 PAN2 TGFBR2 POLG2 MED1 PBLD ZBTB18 HOXB7 SUCLG2 DUOX2 IFRD2 NR2F1 NOSIP DES

Set: BRD-K88510285_B675700.cdx_SKLU1_6.0_h_0.04_um
